Organism: Homo sapiens
Source: Harmonizome dataset Tahoe Therapeutics Tahoe 100M Perturbation Atlas
Set type: drug perturbation
Association: gene-drug perturbation associations by differential expression of gene following drug perturbation
Measurement: gene expression by RNA-seq

Increased expression (100):
TIMP3, KCNMA1, PDE4D, SLC35F3, IL1RAPL1, MTSS1, GBE1, HIVEP3, RAI14, PTK2, HSP90AA1, LMO7, ANO1, ST3GAL6, PALM2AKAP2, DOK5, MSN, RAD51B, ABI3BP, NAV2, RNF217, MACF1, LAMC2, NRIP1, IFI44L,
HERC4, BCAR3, FUT8, MBOAT2, DPYD, INPP4B, FRMD6, UTRN, CALB1, AKAP13, KCNK1, HMGA2, PDLIM5, MAP4K4, TGM2, PCDH1, ASAP1, AGAP1, ABLIM3, PLS3, RABGAP1L, ASAP2, PSD3, EFNA5, SULF2,
EGFR, THSD4, ABCA1, GRB10, INTS6, NCOR2, IMMP2L, EIF4G3, CDK6, HIVEP2, TENM4, HDAC9, RASAL2, ALCAM, ABTB2, LAMA5, COL5A1, EXOC4, VEGFA, MEGF6, FAF1, LRP1B, PPARG, ZSWIM6, ATP9A,
FTH1, LPP, FNIP1, ZC3H12C, CUX1, HSPH1, CDCP1, SYNE2, CDKN2A, DDX60L, CSMD2, TPM3, SOX5, N4BP2L2, SLCO4A1, MAML2, SDCCAG8, ZEB1, ATP2B1, BACE2, SIK3, MYO10, SPIRE1, KIAA1671, UBA6

Decreased expression (100):
FLNB, GAPDH, TMSB10, ARL6IP1, KRT17, HSPA5, CLU, LMNA, PTMA, PHLDB2, LOC112694756, S100A10, H1-0, AHNAK, NAMPT, RPS21, ANXA2, ANKRD33B, TMSB4X, EMP1, NDRG1, PGK1, FOXO1, GNAS, KRT6A,
CUL4B, TRIO, OGA, RBM39, STC1, FN1, CD55, ARFGEF2, SEC31A, CANX, NCOA3, YBX3, FSCN1, ENO1, CAVIN1, B2M, HSP90B1, GOLGA4, MT2A, BCL2L1, NRG1, MORF4L2, COPB1, EIF1, NEK7,
KDM3A, ANLN, CD44, SQLE, CAV1, RPLP1, MINDY2, SLC45A4, IFITM3, RPL11, ARF1, WASF2, SCD, ALDH3A1, RPLP2, ITCH, CTNND1, VCL, S100A6, RPS6, PJA2, ERC2, PALLD, DUSP6, LDHA,
ATP1B1, S100A2, RPL8, MARCKS, EPHA2, POLR2A, RAD21, SPAG9, SF3B2, LMAN1, SERINC3, RPL12, HDLBP, SEMA4B, LGALS1, PTPN13, CALU, CD99, CEMIP, OSMR, ANXA1, TKT, HLA-E, KRT14, ASH1L

Set: Retinoic acid_Hs 766T
Retinoic acid perturbation in Hs 766T cell line (Tahoe Therapeutics)
